# Edoxaban (tosylate monohydrate)_LoVo

Organism: Homo sapiens
Source: Harmonizome dataset Tahoe Therapeutics Tahoe 100M Perturbation Atlas
Set type: drug perturbation
Association: gene-drug perturbation associations by differential expression of gene following drug perturbation
Measurement: gene expression by RNA-seq

Edoxaban (tosylate monohydrate) perturbation in LoVo cell line (Tahoe Therapeutics)

Increased expression (100):
- FAT1 (FAT atypical cadherin 1)
- TBC1D8 (TBC1 domain family member 8)
- SRRM2 (serine/arginine repetitive matrix 2)
- LMO7 (LIM domain 7)
- EIF4B (eukaryotic translation initiation factor 4B)
- GCNT3 (glucosaminyl (N-acetyl) transferase 3, mucin type)
- EEF1A1 (eukaryotic translation elongation factor 1 alpha 1)
- EEF2 (eukaryotic translation elongation factor 2)
- RPL4 (ribosomal protein L4)
- PRELID2 (PRELI domain containing 2)
- FOXO1 (forkhead box O1)
- RPL3 (ribosomal protein L3)
- DSPP (dentin sialophosphoprotein)
- MDM2 (MDM2 proto-oncogene)
- BTBD9 (BTB domain containing 9)
- RNF145 (ring finger protein 145)
- BACE2 (beta-secretase 2)
- KMT2C (lysine methyltransferase 2C)
- SMAD3 (SMAD family member 3)
- AKAP13 (A-kinase anchoring protein 13)
- RPL41 (ribosomal protein L41)
- SLCO1B3 (solute carrier organic anion transporter family member 1B3)
- UGT1A6 (UDP glucuronosyltransferase family 1 member A6)
- ZFC3H1 (zinc finger C3H1-type containing)
- MGAT5 (alpha-1,6-mannosylglycoprotein 6-beta-N-acetylglucosaminyltransferase)
- MPRIP (myosin phosphatase Rho interacting protein)
- ATXN1 (ataxin 1)
- SNX13 (sorting nexin 13)
- RAD51B (RAD51 paralog B)
- ZFAND3 (zinc finger AN1-type containing 3)
- DSCAM (DS cell adhesion molecule)
- SND1 (staphylococcal nuclease and tudor domain containing 1)
- UBR4 (ubiquitin protein ligase E3 component n-recognin 4)
- CALR (calreticulin)
- HNRNPA1 (heterogeneous nuclear ribonucleoprotein A1)
- SEL1L (SEL1L adaptor subunit of SYVN1 ubiquitin ligase)
- YEATS2 (YEATS domain containing 2)
- AKAP9 (A-kinase anchoring protein 9)
- BTAF1 (B-TFIID TATA-box binding protein associated factor 1)
- AFF4 (ALF transcription elongation factor 4)
- CDK13 (cyclin dependent kinase 13)
- MACF1 (microtubule actin crosslinking factor 1)
- TMTC2 (transmembrane O-mannosyltransferase targeting cadherins 2)
- OGT (O-linked N-acetylglucosamine (GlcNAc) transferase)
- SREK1 (splicing regulatory glutamic acid and lysine rich protein 1)
- ABHD2 (abhydrolase domain containing 2, acylglycerol lipase)
- NUP58 (nucleoporin 58)
- MYO1E (myosin IE)
- HIVEP2 (HIVEP zinc finger 2)
- ESRP1 (epithelial splicing regulatory protein 1)
- PCCA (propionyl-CoA carboxylase subunit alpha)
- AFDN (afadin, adherens junction formation factor)
- NCKAP1 (NCK associated protein 1)
- CCPG1 (cell cycle progression 1)
- ASCC3 (activating signal cointegrator 1 complex subunit 3)
- PAG1 (phosphoprotein membrane anchor with glycosphingolipid microdomains 1)
- METTL15 (methyltransferase 15, mitochondrial 12S rRNA N4-cytidine)
- CTNND1 (catenin delta 1)
- SLK (STE20 like kinase)
- MED13L (mediator complex subunit 13L)
- ZNF160 (zinc finger protein 160)
- ITGA2 (integrin subunit alpha 2)
- NEBL (nebulette)
- TNFRSF21 (TNF receptor superfamily member 21)
- GIGYF2 (GRB10 interacting GYF protein 2)
- ETNK1 (ethanolamine kinase 1)
- PSME4 (proteasome activator subunit 4)
- UBN2 (ubinuclein 2)
- HSPA8 (heat shock protein family A (Hsp70) member 8)
- PTEN (phosphatase and tensin homolog)
- RREB1 (ras responsive element binding protein 1)
- JMY (junction mediating and regulatory protein, p53 cofactor)
- PARD3B (par-3 family cell polarity regulator beta)
- TMEM39A (transmembrane protein 39A)
- COG6 (component of oligomeric golgi complex 6)
- TMEM45B (transmembrane protein 45B)
- CEMIP (cell migration inducing hyaluronidase 1)
- MYO6 (myosin VI)
- SMAD4 (SMAD family member 4)
- TAF15 (TATA-box binding protein associated factor 15)
- ARHGEF12 (Rho guanine nucleotide exchange factor 12)
- PRAG1 (PEAK1 related, kinase-activating pseudokinase 1)
- TNIP1 (TNFAIP3 interacting protein 1)
- EIF3H (eukaryotic translation initiation factor 3 subunit H)
- CLTC (clathrin heavy chain)
- CDK19 (cyclin dependent kinase 19)
- EGFR (epidermal growth factor receptor)
- SIPA1L1 (signal induced proliferation associated 1 like 1)
- TMEM41B (transmembrane protein 41B)
- CTNNA1 (catenin alpha 1)
- HERC1 (HECT and RLD domain containing E3 ubiquitin protein ligase family member 1)
- MKRN1 (makorin ring finger protein 1)
- KCNK1 (potassium two pore domain channel subfamily K member 1)
- RBM33 (RNA binding motif protein 33)
- COPA (coat protein complex I subunit alpha)
- RABGGTB (Rab geranylgeranyltransferase subunit beta)
- NPTN (neuroplastin)
- MYO5B (myosin VB)
- XPOT (exportin for tRNA)
- USP53 (ubiquitin specific peptidase 53)

Decreased expression (100):
GAPDH RPLP1 TPT1 RPS6 PTMA TMSB10 RPLP0 RPS19 PABPC1 RPS8 CD55 ACTG1 RPL12 RPL35A RPS23 RPL23 RPL34 RPS25 RPLP2 RPS13 HSP90B1 HSPD1 RPS24 RPL19 HSPA5
RPL31 RPS14 RPL8 RPS27A EIF1 S100A10 RPL11 RPS16 HSP90AA1 RPL27A RPS5 RPS29 PDIA3 RACK1 RPL13A NAP1L1 RPL32 RPL28 HLA-B RPL36 RPS21 KRT18 RPS27 LOC112694756 RPS11
PGK1 RPL9 RPL37A S100A9 NUCKS1 RPS15 SLC12A2 GDF15 RRBP1 ANXA2 POTEF EZR HMGA1 IER3 VDAC1 RPL5 EGR1 MT2A GPRC5A TPI1 CCNI RPL18 RPL10A RPL7A PKM
RPL35 DEK SEC61G RPS20 FTL TOP2A IFITM3 LDHA S100A6 AHNAK CALM1 RPL26 RPL36A RPL15 SP100 PTPRG ATP5F1B DNAJA1 OXSR1 LOC102724023 IFI6 RPS17 STAT1 GSTP1 LGR5
